Organism: Homo sapiens
Source: Harmonizome dataset LINCS L1000 CMAP CRISPR Knockout Consensus Signatures
Set type: gene perturbation
Association: gene-gene associations by differential expression of gene A following perturbation of gene B
Measurement: gene expression by L1000 assay

Increased expression (249):
MAP7, S100A8, PERP, S100A9, PROM1, KRT14, NUDT9, TRIM29, SIK1, CXCL14, KRT6B, HSPB1, S100A7, CCL19, LYPD3, NEAT1, AKAP8, COBLL1, TOX3, SPRR1B, SERPINB5, SPRR1A, CLTB, DSC2, LYZ,
SKAP2, PSCA, KRT6A, ADAMDEC1, MARCKS, HMGCS2, UGT2B28, PI3, KRT5, KRT23, KRT16, CA2, CXCL12, HSPA1A, RHCG, HACD2, SPRR2B, FGF13, PHACTR2, TM4SF1, RAP1GAP2, TFF1, RRAGD, SPRR3, CALML5,
SPHK1, SGK1, HOXC6, DNASE1L3, HLA-DQA1, HSPB8, TLR4, CALML3, SMPDL3A, MAN1A1, SLC26A2, WFDC1, TARP, SLCO4A1, ADAM28, RASA4, IL32, MGLL, CRISP3, SFRP1, L1CAM, KRT17, AZGP1, CLCA2, ADGRG6,
EREG, SLC27A2, IL18, CRYAB, CD36, PKP1, TPD52L1, SLC38A1, CXCL9, MMP9, MAP3K5, CGA, FAIM, DSP, EEF1A2, CCL21, ETS2, S100P, PPL, ACSL1, S100A12, NAAA, CHGB, NNMT, CDKN1A,
DES, SLC20A1, TGFBI, FOSB, DSG1, CSGALNACT1, ATP1B3, RPS4Y1, SPINK5, QPCT, MFSD1, PDLIM2, RND3, GPNMB, RABEP2, EXPH5, CDS1, KANK1, SPAG1, SLC16A6, FERMT1, IRF8, MCF2L, PLEK2, KRT7,
ASXL2, LY6D, TUFT1, STEAP3, SPOCK1, ETFB, IFNGR1, UGT2B15, QPRT, SOX9, SLC31A2, HNRNPM, DNAJA3, DSG3, BLNK, ESRP2, ACKR1, HERPUD1, WSB2, ANXA3, CEACAM5, AQP3, THBD, S100A14, FABP4,
ABCB1, IVL, APOD, RTN4, MBOAT2, LGALS13, SASH1, LPIN1, TBC1D8, PTPRN2, LAMC2, P2RY13, AACS, NOTCH2NLA, TAGLN, HBB, ARHGEF4, TMPRSS2, HSPA4L, COL7A1, TSC22D2, TPPP3, CPE, FBXW12, LY75,
CHST15, PTPN3, NPTX2, CLCA4, SORBS3, SLC5A6, SCGN, LSM5, KLF2, PLXND1, FGFBP1, CARMIL1, TFAP2C, TCP1, FSCN1, AGTR1, VNN1, EPHA2, PELI1, ZNF721, RUNX3, CXCL5, TPD52, ADRA2A, ATP8B1,
HSD17B2, SKIC2, MFAP5, PRSS3, DUSP1, SELL, MGST2, CRNN, KYNU, HSPH1, CSTA, TCN1, AIM2, CYB5R1, SFN, GPX2, IL27RA, IRAK1, LONP2, SLC37A1, ESRP1, TGFA, ZNF160, ARHGAP17, PIP4K2C,
AGPAT5, CRCT1, TUFM, CNGB1, TAP1, S100A2, U2AF1, INPP5A, FKBP5, TRPS1, FYB1, HTATIP2, SLC19A1, AQP1, CST6, TCF7, INAVA, TMPRSS11E, STAP2, LTF, ELANE, CXCL10, C3, CYBA

Decreased expression (249):
SSBP2, CHAC1, UCHL1, XIC, ADO, SPRED2, TRIB2, PENK, ASNS, EGR2, TNFSF10, PNMA2, COL4A5, COL1A2, PTN, ALDH1A2, RRAGA, FIS1, COLEC12, MNAT1, WFDC2, IGFBP5, EFEMP1, BCHE, IFI6,
ARMCX6, ASS1, GJA1, SCG5, ENO2, RGS4, SPRY1, ELOVL5, VEGFA, MAOA, SMYD3, COL5A2, TKTL1, SPINK1, IFIT1, TXLNA, LTBP1, PRKCA, ARMCX2, RAMP1, MECOM, CNN3, CASP10, IGFBP2, FBXO11,
CLNS1A, ARMCX3, LRRN3, CLDND1, BAMBI, LPAR1, ITM2A, LRIG1, ITGAE, MEIS2, CFH, ZNF22, EGFL6, SFRP4, SSPN, C1orf54, PLAT, NXT2, CA12, CYP4B1, LRRC17, NIBAN1, OAS2, DOK5, ZNF277,
SRR, COL3A1, ADAM9, NKX2-1, TMEM100, SRPX2, CCND2, TNFAIP8, SFTPB, IFI44L, DIRAS3, ENPP4, ID4, WASHC4, ITGA4, CFI, GFAP, OLFML3, PAMR1, EPHA4, EPN2, TNFSF4, OGFOD3, EYA2, FBN2,
FUT8, MPPED2, WDR7, AK4, CYB5A, LYPD1, COL21A1, MATN2, BCAT1, SEMA3A, TIMM22, CD81, RPS6KA2, MXI1, MDK, KCNJ16, MTMR11, IFIT5, MEG3, SMAD6, HILPDA, EXTL2, RORA, OGN, BPIFA1,
TREM2, TOX, ADORA2B, DPYD, SAR1B, LBH, NAV3, JPT2, RSL24D1, ESM1, KRT19, CAV1, AP2B1, ALOX5, ALG8, NR0B1, FGG, HAS2, HP, ACSL4, UQCR11, FOLR1, PLAAT4, GPC4, ADH5,
DDOST, RLN2, SCGB1A1, LTA4H, BNC2, TM6SF1, SCNN1A, STC2, CD9, PEG10, APOBEC3G, SCN3A, CDKN2C, TMEM168, SERF2, SERPINB9, THY1, TCF12, TMEM106B, AKAP12, STXBP6, PLAAT3, FJX1, FAM3C, NLGN1,
ARPP19, WDR41, PLGRKT, BACH2, CLEC11A, HSD11B1, ATF4, RHOA, PSMD10, TCEAL9, E2F2, SOCS5, MSLN, P4HA1, BDKRB1, BET1, AKR7A2, CNTN1, MME, CES1, CPM, VTCN1, AAMDC, ADGRA2, PLPPR1,
SLC38A6, LDB2, SYT11, AMPH, BMP4, LIF, SALL2, P2RX4, ASMTL, SNUPN, SORD, APIP, PRKAR2B, ZNF318, POSTN, TPST2, ACTA2, MYH10, CHI3L1, AASS, IDH1, RAB33A, PPP2R3A, LGSN, CSTF2T,
NTS, NAT1, LPIN2, ZFPM2, ICAM2, CALB1, RLN1, CYBRD1, DET1, RGCC, LOX, HSPA12A, COG5, CDH6, LAPTM4B, WLS, HMGB1, COL4A6, SYNDIG1, TSPAN6, EPHX1, PDCD10, NDUFV2, USP18

Gene list: CASP7
caspase 7, apoptosis-related cysteine peptidase. This gene encodes a member of the cysteine-aspartic acid protease (caspase) family. Sequential activation of caspases plays a central role in the execution-phase of cell apoptosis. Caspases exist as inactive proenzymes which undergo proteolytic processing at conserved aspartic residues to produce two subunits, large and small, that dimerize to form the active enzyme. The precursor of the encoded protein is cleaved by caspase 3 and 10, is activated upon cell death stimuli and induces apoptosis. Alternatively spliced transcript variants encoding multiple isoforms have been observed for this gene. [provided by RefSeq, May 2012] (NCBI Entrez Gene Database, 840)
Link: https://ncbi.nlm.nih.gov/gene/840
